Organism: Homo sapiens
Source: Enrichr library LINCS L1000 Chem Pert
Set type: genes differentially expressed after treatment with a drug or compound
Resource: https://clue.io/

Up-regulated or higher (50):
AGR2, AKAP12, AKR1B10, ALDH1A1, ANKRD10, CA12, CDK19, CDK2AP2, CFI, CHI3L1, CLU, DDIT4, DEPP1, ENO2, ENPP2, FOXO3, GARRE1, GPRC5A, H1-2, H2AC6, H2BC12, H2BC12L, HLA-DMA, HLA-DOB, HLA-DQA1,
ID4, IGFBP2, ISG20, LGALS4, MAN2B1, MAOA, NEFL, OSBPL10, PAX5, PLS1, POLD4, RGS2, SAT1, SEL1L3, SLC1A1, SYBU, TENM1, TOM1L1, TPM2, TSC22D3, TSPAN13, TSPAN8, VAV3, WIF1, XIST

Down-regulated or lower (37):
ACTR2, ANXA3, BST2, CCNE2, CD69, CDC25A, CLEC2B, COL15A1, COL1A1, DHRS2, DLK1, EGR3, EIF5A, FABP4, G0S2, H4C3, ID1, IGHM, IGKV1-5, IGKV4-1, MSMO1, NAT1, NDN, NR4A2, NTRK2,
PHACTR2, PLAGL1, PRDX2, PROM1, SCUBE2, SRSF3, STAMBP, TACSTD2, TBP, THBS1, TXNDC9, ZMIZ1

Gene list: LJP005 SKBR3 3H-GSK-1059615-10
